# AZD1390_NCI-H460

Organism: Homo sapiens
Source: Harmonizome dataset Tahoe Therapeutics Tahoe 100M Perturbation Atlas
Set type: drug perturbation
Association: gene-drug perturbation associations by differential expression of gene following drug perturbation
Measurement: gene expression by RNA-seq

AZD1390 perturbation in NCI-H460 cell line (Tahoe Therapeutics)

Increased expression (100):
GAPDH, CYP1B1, TXNRD1, HSP90AA1, FTL, VIM, TMSB10, PTMA, NAMPT, RPS6, EEF2, HSPD1, RPS4X, LDHA, HSP90AB1, MYOF, B2M, NUCKS1, PABPC1, GDA, RPS8, CD109, TPT1, PRRC2C, RPLP1,
RPS12, RPL19, RPL12, RACK1, RPL23, S100A10, IGFBP3, ENO1, RPS19, ACTG1, RPL3, NAP1L1, EIF1, STC2, SRGN, NDRG1, NQO1, LOC102724023, RPLP0, EIF4A1, RPL11, BASP1, RPL26, NPM1, RPL35A,
TRIO, TBXT, LOC112694756, RPS3, SH3KBP1, UBC, CTSL, RPL31, DGKD, TFPI2, RPL9, ATP5F1B, TPI1, PKM, LMNA, NFE2L2, RPL37A, RPS23, RPL7A, S100A6, NACA, DDIT4, SET, TM4SF1, SAMD4A,
RPS24, RPS13, KTN1, HSP90B1, COL8A1, EZR, KPNB1, RPL35, PRDX1, HLA-A, RPL36A, RPL34, RPS21, RPS27, HNRNPA1, RASSF8, RPLP2, SLC25A5, RPL32, RPL37, KRT19, RPS14, HNRNPU, PGK1, SPTBN1

Decreased expression (100):
PDE4D, CD55, PDE3A, CDH13, EFNA5, PSD3, MAML3, AGAP1, PLCB1, NALF1, ADAMTS6, PITPNC1, DST, PTPRM, PRKN, ADGRD1, DOCK4, PDE10A, PCBP3, FN1, AUTS2, MDM2, SMOC1, PRELID2, VCL,
IMMP2L, RAD51B, PLEKHA5, CTNND2, FNDC3A, NHS, FNDC3B, HSPA5, SMYD3, SEMA3A, DENND1A, EPHA4, DOCK5, ZC3HAV1, DPP10, HDAC4, SOD2, DHRSX, TTC28, PM20D1, RABGEF1, FNIP1, SDK1, THSD4, ADARB2,
GPC6, INTS6, SMAD2, KIAA0825, RTN1, DCBLD2, SLC2A13, P3H2, NCKAP5, ZSWIM6, CUX1, CADM2, TAS2R14, PAPSS2, ASCC3, DNER, MAP4K4, PCDH15, AEBP2, JMJD1C, SHANK2, CDK13, SOX6, GLIS3, LIMCH1,
BCAS3, DYNC1H1, NT5C2, RIGI, MBD5, BRIP1, SEMA3D, PRKAA2, ATP1B3, TFPI, NEDD4L, GPRIN3, RAB31, CSGALNACT1, DNAH11, CHL1, LSAMP, NBEAL1, EXOC4, DNAH14, ELL2, RBMS3, SEC31A, CANX, NUMB
